Gene set: Lumateperone (tosylate)_NCI-H2122
Species: Homo sapiens
Database: Harmonizome dataset Tahoe Therapeutics Tahoe 100M Perturbation Atlas
Description: Lumateperone (tosylate) perturbation in NCI-H2122 cell line (Tahoe Therapeutics)
Set type: drug perturbation
Association: gene-drug perturbation associations by differential expression of gene following drug perturbation
Measurement: gene expression by RNA-seq

Increased expression (100):
KRT17, TXNRD1, MMAB, MACF1, ACSL3, TOP1, THSD4, ADGRB3, ZC3HAV1, CYP3A5, RIPK1, JUP, SLC7A11, KDM7A, TPR, CRIM1, SAMD4A, B4GALT5, SETBP1, TGM2, TNKS2, BACE2, PCBP2, SRRM1, KDM6A,
CEACAM5, SEMA4B, SFPQ, OASL, CNOT8, UBE2R2, MAP4K4, GRB10, FTH1, RBFOX2, ATP11A, NMD3, FZR1, SMOC1, PITPNC1, ZNF654, MBNL1, RIOK3, FBXW11, RREB1, DICER1, NFE2L2, PDCD6IP, IFIH1, ATP2C1,
DUSP10, MAMLD1, KLF7, NEO1, KIAA1671, CMIP, CBL, ITSN2, LNPEP, TPCN1, LAMA4, SPPL2A, RBM15, ZNRF2, GFPT1, SFSWAP, MAL2, USP6NL, SPOPL, CDH11, RASA2, BCAS3, ASAP2, OPHN1, IFI44,
GNPAT, JARID2, RAB8B, AKAP9, MIDEAS, ARHGEF28, EGFR, EIF4G3, CAPZA2, ACIN1, AHI1, EEF1A1, ENKUR, FEZ2, CLIP2, RASAL2, PCGF5, MAML3, CEMIP, FOXJ3, SSH2, YWHAG, SAMD9, HPS5, STRN

Decreased expression (100):
- GAPDH (glyceraldehyde-3-phosphate dehydrogenase)
- FNDC3B (fibronectin type III domain containing 3B)
- NDRG1 (N-myc downstream regulated 1)
- JMJD1C (jumonji domain containing 1C)
- ANXA2 (annexin A2)
- IGF2 (insulin like growth factor 2)
- PHLDB2 (pleckstrin homology like domain family B member 2)
- HSP90B1 (heat shock protein 90 beta family member 1)
- ITGB1 (integrin subunit beta 1)
- TM4SF1 (transmembrane 4 L six family member 1)
- LMO7 (LIM domain 7)
- PLOD2 (procollagen-lysine,2-oxoglutarate 5-dioxygenase 2)
- VIM (vimentin)
- PTMA (prothymosin alpha)
- AKAP12 (A-kinase anchoring protein 12)
- RICTOR (RPTOR independent companion of MTOR complex 2)
- ZMYND8 (zinc finger MYND-type containing 8)
- ITGA2 (integrin subunit alpha 2)
- MAST4 (microtubule associated serine/threonine kinase family member 4)
- PLAUR (plasminogen activator, urokinase receptor)
- EXT1 (exostosin glycosyltransferase 1)
- BTG1 (BTG anti-proliferation factor 1)
- ASH1L (ASH1 like histone lysine methyltransferase)
- MACC1 (MET transcriptional regulator MACC1)
- HLA-B (major histocompatibility complex, class I, B)
- IGFBP3 (insulin like growth factor binding protein 3)
- ACTG1 (actin gamma 1)
- ELL2 (elongation factor for RNA polymerase II 2)
- ZNF217 (zinc finger protein 217)
- RTN4 (reticulon 4)
- ERO1A (endoplasmic reticulum oxidoreductase 1 alpha)
- ERRFI1 (ERBB receptor feedback inhibitor 1)
- VCL (vinculin)
- NUFIP2 (nuclear FMR1 interacting protein 2)
- BASP1 (brain abundant membrane attached signal protein 1)
- MCTP1 (multiple C2 and transmembrane domain containing 1)
- KATNBL1 (katanin regulatory subunit B1 like 1)
- FN1 (fibronectin 1)
- LAMB3 (laminin subunit beta 3)
- CCNI (cyclin I)
- RORA (RAR related orphan receptor A)
- HNRNPU (heterogeneous nuclear ribonucleoprotein U)
- PHLDA1 (pleckstrin homology like domain family A member 1)
- RPL34 (ribosomal protein L34)
- NFAT5 (nuclear factor of activated T cells 5)
- ARHGAP5 (Rho GTPase activating protein 5)
- ERC1 (ELKS/RAB6-interacting/CAST family member 1)
- CD44 (CD44 molecule (IN blood group))
- SPAG9 (sperm associated antigen 9)
- ZFAND3 (zinc finger AN1-type containing 3)
- TCF12 (transcription factor 12)
- SMYD3 (SET and MYND domain containing 3)
- FOXO3 (forkhead box O3)
- ADNP (activity dependent neuroprotector homeobox)
- KLF5 (KLF transcription factor 5)
- HLA-A (major histocompatibility complex, class I, A)
- USP15 (ubiquitin specific peptidase 15)
- NAP1L1 (nucleosome assembly protein 1 like 1)
- HSPA5 (heat shock protein family A (Hsp70) member 5)
- OSMR (oncostatin M receptor)
- TBC1D22A (TBC1 domain family member 22A)
- TBC1D8 (TBC1 domain family member 8)
- APBB2 (amyloid beta precursor protein binding family B member 2)
- PABPC1 (poly(A) binding protein cytoplasmic 1)
- RPS6 (ribosomal protein S6)
- CSGALNACT1 (chondroitin sulfate N-acetylgalactosaminyltransferase 1)
- FNIP1 (folliculin interacting protein 1)
- ENO1 (enolase 1)
- PARD3 (par-3 family cell polarity regulator)
- MYO1E (myosin IE)
- USP34 (ubiquitin specific peptidase 34)
- TJP1 (tight junction protein 1)
- STC1 (stanniocalcin 1)
- LPP (LIM domain containing preferred translocation partner in lipoma)
- EIF1 (eukaryotic translation initiation factor 1)
- AK1 (adenylate kinase 1)
- DST (dystonin)
- ERBIN (erbb2 interacting protein)
- FAM107B (family with sequence similarity 107 member B)
- S100A10 (S100 calcium binding protein A10)
- CTNNB1 (catenin beta 1)
- FOXP1 (forkhead box P1)
- AHNAK (AHNAK nucleoprotein)
- ETS2 (ETS proto-oncogene 2, transcription factor)
- SIPA1L1 (signal induced proliferation associated 1 like 1)
- UBR5 (ubiquitin protein ligase E3 component n-recognin 5)
- IER3 (immediate early response 3)
- ZFAND6 (zinc finger AN1-type containing 6)
- VCAN (versican)
- TMEM87A (transmembrane protein 87A)
- MED13L (mediator complex subunit 13L)
- GPBP1 (GC-rich promoter binding protein 1)
- CSNK1A1 (casein kinase 1 alpha 1)
- CLDN4 (claudin 4)
- CLMP (CXADR like cell adhesion molecule)
- PPP6R3 (protein phosphatase 6 regulatory subunit 3)
- RPS21 (ribosomal protein S21)
- PRSS23 (serine protease 23)
- EEF1G (eukaryotic translation elongation factor 1 gamma)
- CAP1 (cyclase associated actin cytoskeleton regulatory protein 1)
